# Genes Down-Regulated In PC12 Htt-Q74 Vs PC12 Htt-Q23 Upon 120 H Of Induction PMID28499347

Organism: Mus musculus
Source: Enrichr library HDSigDB Mouse 2021
Set type: gene signatures collected for Huntington's disease research
Resource: https://www.hdinhd.org/

Genes (267):
Tyw1, Klc3, Asphd2, Smtn, Neurl4, Fam20c, Plekhb1, Ptpn18, Galnt12, Fgf21, Prkca, Chgb, Fig4, Sez6, App, Trim37, Cacnb1, Flna, Rimbp3, Arhgef4, Rps6ka1, Epas1, Ell3, Sgpp2, Hid1,
Cadm1, Rnf10, Chaf1a, Bag3, Pcdha5, Ube4b, Cdk18, Cox4i2, Pfkp, Zar1, Hmox1, Apba2, Adora1, Cdc25b, Akt3, Acadl, Plec, Pkdcc, Pde4dip, Slc12a4, Dhodh, Abhd5, Sez6l2, Epsti1, Prmt8,
Mcm5, Syngr2, Grina, Gnpat, Man1a2, Vps8, Mad1l1, Dlk1, Cck, Wwc1, Mycn, Slit3, Tln2, Rbp4, Rnf217, Trpv2, Mta1, Rrh, Mapk8ip1, Trim36, Smarcal1, Alas1, P2ry6, Plxdc1, Arnt2,
Itga3, Bmyc, Tdrd5, Ttc13, Cfap53, Agl, Sh3bp4, Mfsd2a, Sbf2, Heatr5b, Cep250, Dgkh, Uba1, Dhx34, Irf2bpl, Dennd5a, Mgat5b, Vasn, Nkd1, Lpcat2, Prrt4, Plxnd1, Scg2, Dpp9, Emilin1,
Grin2c, Cgn, Npy1r, Fem1b, Mcoln1, Sqle, Grk2, Hes1, Shroom3, Chrnb4, Mios, Mbd1, Shkbp1, Gpr146, Ascl1, Wdr35, Arap1, Stac, Pfkl, Slco3a1, Klhl2, Pkn1, Chst1, Th, Nectin1,
Depdc5, Tead1, Epb41l4a, Cabin1, Bmp2, Golga7b, Crat, Pwp2, Galnt9, Arhgef40, Lrrc8d, Dclk1, Ttc7b, Otud7a, Pcdh1, Ppfia2, Atp11a, Vps33a, Osbpl5, Wfs1, Abracl, Fam110b, Fam162a, Brinp2, Tnnt2,
Tle3, Vac14, Ly6d, Ddx18, Eftud2, Ffar3, Atp1a1, Mcam, Galk1, L1cam, Ppfibp2, Mdga1, Sgsm2, Sez6l, Dnmt3b, Arhgef28, Tmem132a, Smpdl3b, Syp, Mov10, Hcn2, Amotl2, Glul, Tpbgl, Tmem255b,
Sbf1, Phc1, Prag1, Armcx2, Pold1, Ankrd17, Nomo1, Apool, Mei1, Kctd6, Sox12, Tnpo1, Ttc17, Elovl3, Pnoc, Kctd16, Higd1a, Ccdc22, Wnt10a, Fasn, Wnt5a, Grk5, Gas2, Nfx1, Pbxip1,
Il17rc, Pomgnt2, Snap25, Olfm1, Hr, Cxxc1, Tacc2, Mthfd1l, Ddc, Pi4kb, Mybbp1a, Tspan1, Stat5b, Iqgap3, Nfkb2, Trim47, Mis18a, R3hdm1, Eml5, Tpsb2, Zmiz2, Bmp7, Sptan1, Mapk6, Orai3,
Trappc9, Galnt14, Nedd4l, Zfpm1, Il17re, Nup210, R3hcc1, Qrsl1, Actn2, Hmgcr, Ano10, Hamp2, Ube2l6, Slc16a3, Scube1, Smarcd3, Tmem132e, Rgs9, Fam53a, Tonsl, Cilp, Fjx1, Adm, Disp2, Gse1,
Optn, Tesc, Abca12, Rara, Krt8, Krt18, Spp2, Ehd3, Slc10a4, Zswim5, Heatr5a, A4galt, Id1, Pole, Lingo1, Coro1a, Plcb4

Study: PMID:28499347
